Organism: Homo sapiens
Source: Harmonizome dataset NIBR DRUG-seq U2OS MoA Box Gene Expression Profiles
Set type: drug perturbation
Association: gene-drug perturbation associations by differential expression of gene following drug perturbation
Measurement: gene expression by RNA-seq

Increased expression (2):
TIMP1, DMD

Decreased expression (3):
- CLPTM1L (CLPTM1 like)
- KRT80 (keratin 80)
- VLDLR (very low density lipoprotein receptor)

Set: AC-53-HJ29_10uM
Dose=10uM, Cilengitide, Integrin binder;Integrin alphavbeta5 Antagonists;Integrin alphavbeta3 (Vitronectin) Antagonists targeting ITGAV, ITGB3, ITGB5, ITGA6 (Novartis, 176873)
Link: https://pubchem.ncbi.nlm.nih.gov/compound/176873
